Organism: Homo sapiens
Source: Enrichr library LINCS L1000 Chem Pert Consensus Sigs
Set type: genes differentially expressed after treatment with a drug or compound
Resource: https://maayanlab.cloud/sigcom-lincs/#/Download

Up-regulated or higher (249):
A2M, ACSL5, ACTA1, ADAM12, AEBP1, AK1, AK4, AKR1C1, AKR1C2, AKR1C3, AMMECR1, ANO1, ANXA6, AQP3, AREG, ARHGDIB, ASPN, ATP7A, AUTS2, BARD1, BCHE, BCL2, BTG2, BTG3, CACNA2D2,
CAPN3, CASD1, CCL20, CCNB1, CD200, CD34, CD53, CD74, CD93, CDC20, CDH1, CEACAM6, CELSR1, CES1, CFI, CHRDL1, CHST1, CKB, CLEC5A, CLPX, CNN3, CNOT4, COL4A6, COL6A1, COL6A2,
COL6A3, COMP, COPS7A, COX7A1, CSGALNACT1, CSRP1, CTPS1, CXCL5, CYCS, DDX39A, DDX3Y, DEPTOR, DLK1, DUSP2, EDNRA, EIF1AY, ELN, EMILIN1, ENC1, EPCAM, ERG, ESR1, FABP4, FBLN1, FCN3,
FGB, FGG, FILIP1L, FMO3, FNDC3B, FOSB, FPR3, GAS1, GAS6, GEM, GGCT, GGH, GLA, GLS2, GNAS, GOT2, GPM6B, GPNMB, GPX7, GSAP, GSE1, GSTA1, GUCY1A1, GUCY1B1, HCLS1,
HEY1, HGF, HMGA2, HS3ST1, HSBP1, HSPG2, ID3, IFI16, IFI44, IFI44L, IFI6, IFIT1, IFITM1, IFITM2, IFITM3, IGFBP4, IL7R, ILF3, ISG15, ITGA6, ITPR1, JCHAIN, KCNN3, KDM5D, KIT,
KLF2, KLHL41, KMO, KRT19, KYNU, LAMC1, LAMP3, LDB2, LPAR6, LYPLA1, LYZ, MAGED2, MAN1A1, MAZ, MBTPS1, MCAM, MDK, MECOM, MED21, MFAP4, MGP, MLF1, MMP1, MN1, MORF4L2,
MPHOSPH6, MSX1, MX1, NBL1, NDUFA6, NECAP1, NES, NETO2, NLRP2, NMU, NOLC1, NOTCH1, NUP205, NVL, OAS2, OAS3, ODC1, OLFML2B, ORM1, PALMD, PCDH17, PCSK6, PDE4DIP, PDLIM3, PENK,
PGC, PHKA1, PKM, PLVAP, PPIH, PRKCB, PTK7, PVALB, RBP1, RBPMS, REEP1, RGCC, RGS1, RNASE1, RPS4Y1, RRS1, S100A8, SAMSN1, SCGB1A1, SCMH1, SCNN1A, SDS, SELENOW, SERPINA3, SERPINF1,
SFRP4, SFTPA2, SFTPB, SFTPD, SH3BGR, SH3BGRL, SHB, SIK1, SIRT3, SLC25A14, SLCO2B1, SLN, SLPI, SMTN, SNX13, SNX7, SOX11, SPOCK2, SQLE, SRC, SRGN, SRSF7, ST6GAL1, STEAP1, STUB1,
SYNE2, TAPBP, TGFBI, TGFBR2, THAP11, THBS4, TMC5, TMEM204, TNNC1, TOX3, TPSAB1, TPSB2, TSPAN13, UBL5, VAMP8, VTCN1, VWA1, ZBTB10, ZBTB38, ZDHHC6, ZNF32, ZNF395, ZNF423, ZWILCH

Down-regulated or lower (243):
TRIM8 HHEX NBPF10 CSF2RB MAX TFF3 ABCA2 TP53BP2 CLC HOXB6 GRN RHOF TRAPPC6A ARHGAP29 CHIC2 NOTCH2 MT1HL1 FAM13B NIT1 CDK19 ZIC1 PCDH9 NFASC SPOCK1 FADS3
PSAP CLIC3 MT1H PTGER4 ADAMTS5 SLC4A4 SGPL1 TRAPPC2 CHAC1 CYP26B1 SEMA4D OSR2 TENM3 HEATR1 GCH1 IER5 THEM6 LGALS2 PSAT1 CLU RNASE2 DKK1 TFAP2C KRT15 XK
SERPINB2 QPCT LRP4 SGK1 FGL2 DDB2 GOLGA8A G3BP1 MT2A PERP RTN1 MT1F CEMIP IGFBP2 TRIM29 CHN2 CXCL9 TNFRSF21 TXNDC9 AKR1B1 TSPAN1 GULP1 SIDT2 CRYAB DAAM1
CCNB1IP1 SPINK2 INPP4B MAGEA3 MBOAT7 KDM6A GMPR2 HIRA PDLIM2 SLC25A37 PRPF19 S100A4 CCDC86 ANXA1 PSME2 CAST SMPDL3A CFH NTS TRIM2 GALC RAB29 PRKD3 UCP2 IL15
PIK3C2B NPY1R SAP30 DNAJB12 TPD52L1 NOVA1 RECK MME HTATIP2 TCL1A CITED2 TGFA GZMA MT1X ZEB2 TUBB2A SEMA6A CCN3 UBB SLC27A2 F3 SLC31A2 KLHL21 PPL SASH1
EPHB3 CTSG BASP1 APBB2 ZKSCAN1 AIM2 IGF2BP3 RND3 FSD1 ZNF185 NADK MT1G AOX1 PTPRN2 PRKAR2B CHGB KANK1 NT5E CPVL ELP1 KLK5 HOXB7 TCTA FZD2 IRF8
S100P HMOX1 KRT16 SLC67A1 HMGB3 KRT7 ACP2 SAMD4A TNFAIP2 S100A12 BMP2 PFKM SPRY2 TSPAN4 LASP1 AHNAK DPYD MBNL2 MRPS16 IFRD1 PSG6 ITPRID2 KCNJ16 LPIN1 PLPP2
DLST VPREB3 ADCY1 SERPINB4 TUFT1 PLS1 PDZK1 ASNS KRT6A CDK6 CST3 IRS2 KIF1B PLK2 TKT MKNK2 OXTR ITGAM DLD INSR FXR1 CAPN2 NR2F6 PSG5 TIMM9
REG1A ACAA2 EPB41L3 NAV3 KRT1 ATOX1 ADAM10 LAT2 VPREB1 CHN1 ANXA2 FLG TXN TNFRSF11B ARID4B L1CAM CCNG2 HSPA2 PDGFD TPD52L2 CYB5R2 CD40 HERPUD1 PRKCA DNAJC6
MSH6 ADAMDEC1 PTX3 SLC27A3 AXIN1 CSTA SERPINA1 AMOTL2 CRIM1 CA2 DPYSL2 ACAP2 SEMA5A HBD UBE3B BMP7 KRT14 FZD6

Gene list: Deoxycorticosterone-Acetate
